Organism: Homo sapiens
Source: Enrichr library LINCS L1000 Chem Pert
Set type: genes differentially expressed after treatment with a drug or compound
Resource: https://clue.io/

Up-regulated or higher (141):
- AASS (aminoadipate-semialdehyde synthase)
- ACD (ACD shelterin complex subunit and telomerase recruitment factor)
- ADAM17 (ADAM metallopeptidase domain 17)
- ADAMTS8 (ADAM metallopeptidase with thrombospondin type 1 motif 8)
- ADH5 (alcohol dehydrogenase 5 (class III), chi polypeptide)
- AKAP8L (A-kinase anchoring protein 8 like)
- ALDH3A2 (aldehyde dehydrogenase 3 family member A2)
- ALG12 (ALG12 alpha-1,6-mannosyltransferase)
- ALG8 (ALG8 alpha-1,3-glucosyltransferase)
- AMPH (amphiphysin)
- ANK1 (ankyrin 1)
- AOX1 (aldehyde oxidase 1)
- AP2S1 (adaptor related protein complex 2 subunit sigma 1)
- APOE (apolipoprotein E)
- ARHGAP33 (Rho GTPase activating protein 33)
- ATP8B2 (ATPase phospholipid transporting 8B2)
- AURKA (aurora kinase A)
- BMAL1 (basic helix-loop-helix ARNT like 1)
- BSPRY (B-box and SPRY domain containing)
- BTF3P11 (basic transcription factor 3 pseudogene 11)
- C11orf71 (chromosome 11 open reading frame 71)
- C5 (complement C5)
- CA4 (carbonic anhydrase 4)
- CACNB2 (calcium voltage-gated channel auxiliary subunit beta 2)
- CALU (calumenin)
- CCDC59 (coiled-coil domain containing 59)
- CCR1 (C-C motif chemokine receptor 1)
- CD44 (CD44 molecule (IN blood group))
- CDH3 (cadherin 3)
- CENPC (centromere protein C)
- CEP104 (centrosomal protein 104)
- CEP76 (centrosomal protein 76)
- CLCNKB (chloride voltage-gated channel Kb)
- COCH (cochlin)
- COL11A2 (collagen type XI alpha 2 chain)
- COPZ1 (coat protein complex I subunit zeta 1)
- CPD (carboxypeptidase D)
- CTNNAL1 (catenin alpha like 1)
- DICER1 (dicer 1, ribonuclease III)
- DTNA (dystrobrevin alpha)
- DVL1 (dishevelled segment polarity protein 1)
- ELAC2 (elaC ribonuclease Z 2)
- ERG (ETS transcription factor ERG)
- FABP5 (fatty acid binding protein 5)
- FNBP1 (formin binding protein 1)
- FOXC2 (forkhead box C2)
- GAPDH (glyceraldehyde-3-phosphate dehydrogenase)
- GNA15 (G protein subunit alpha 15)
- GTF2E2 (general transcription factor IIE subunit 2)
- HAVCR1 (hepatitis A virus cellular receptor 1)
- HDAC6 (histone deacetylase 6)
- HEMK1 (HemK methyltransferase 1, mitochondrial release factors N(5)-glutamine)
- HNF4G (hepatocyte nuclear factor 4 gamma)
- HSP90B1 (heat shock protein 90 beta family member 1)
- HSPG2 (heparan sulfate proteoglycan 2)
- HSPH1 (heat shock protein family H (Hsp110) member 1)
- HTR3A (5-hydroxytryptamine receptor 3A)
- HUNK (hormonally up-regulated Neu-associated kinase)
- HUS1 (HUS1 checkpoint clamp component)
- IBTK (inhibitor of Bruton tyrosine kinase)
- IGHM (immunoglobulin heavy constant mu)
- IPO13 (importin 13)
- IQCH (IQ motif containing H)
- ITGB3 (integrin subunit beta 3)
- ITGB4 (integrin subunit beta 4)
- KCND3 (potassium voltage-gated channel subfamily D member 3)
- KDM2A (lysine demethylase 2A)
- KLHL26 (kelch like family member 26)
- LAMA1 (laminin subunit alpha 1)
- LAMC3 (laminin subunit gamma 3)
- LAP3 (leucine aminopeptidase 3)
- LDLRAP1 (low density lipoprotein receptor adaptor protein 1)
- LGR4 (leucine rich repeat containing G protein-coupled receptor 4)
- MAT2A (methionine adenosyltransferase 2A)
- MELK (maternal embryonic leucine zipper kinase)
- NEUROG3 (neurogenin 3)
- NFIB (nuclear factor I B)
- NOX1 (NADPH oxidase 1)
- NOX4 (NADPH oxidase 4)
- NPHS1 (NPHS1 adhesion molecule, nephrin)
- NPHS2 (NPHS2 stomatin family member, podocin)
- NPPB (natriuretic peptide B)
- NPTN (neuroplastin)
- NPTX1 (neuronal pentraxin 1)
- NR4A2 (nuclear receptor subfamily 4 group A member 2)
- NR4A3 (nuclear receptor subfamily 4 group A member 3)
- NREP (neuronal regeneration related protein)
- NRG1 (neuregulin 1)
- NRIP2 (nuclear receptor interacting protein 2)
- NRIP3 (nuclear receptor interacting protein 3)
- NRXN2 (neurexin 2)
- OGFOD1 (2-oxoglutarate and iron dependent oxygenase domain containing 1)
- OR10H2 (olfactory receptor family 10 subfamily H member 2)
- PARD3 (par-3 family cell polarity regulator)
- PATJ (PATJ crumbs cell polarity complex component)
- PAX4 (paired box 4)
- PBX1 (PBX homeobox 1)
- PGGT1B (protein geranylgeranyltransferase type I subunit beta)
- PHGDH (phosphoglycerate dehydrogenase)
- PMEPA1 (prostate transmembrane protein, androgen induced 1)
- PPP1R14B (protein phosphatase 1 regulatory inhibitor subunit 14B)
- PRCP (prolylcarboxypeptidase)
- PRKX (protein kinase cAMP-dependent X-linked catalytic subunit)
- PRNP (prion protein (Kanno blood group))
- PROM1 (prominin 1)
- PRPF18 (pre-mRNA processing factor 18)
- PSMB5 (proteasome 20S subunit beta 5)
- PSORS1C2 (psoriasis susceptibility 1 candidate 2)
- PTK2B (protein tyrosine kinase 2 beta)
- PTMA (prothymosin alpha)
- PTPRC (protein tyrosine phosphatase receptor type C)
- RASA1 (RAS p21 protein activator 1)
- RBFOX1 (RNA binding fox-1 homolog 1)
- REEP4 (receptor accessory protein 4)
- RETREG2 (reticulophagy regulator family member 2)
- RGS9 (regulator of G protein signaling 9)
- RPA1 (replication protein A1)
- RREB1 (ras responsive element binding protein 1)
- SMIM8 (small integral membrane protein 8)
- TAF4 (TATA-box binding protein associated factor 4)
- TBC1D1 (TBC1 domain family member 1)
- TCP10L3 (t-complex 10 like 3 (pseudogene))
- TEAD3 (TEA domain transcription factor 3)
- TGFB2 (transforming growth factor beta 2)
- TM9SF1 (transmembrane 9 superfamily member 1)
- TMEM97 (transmembrane protein 97)
- TSFM (Ts translation elongation factor, mitochondrial)
- UBE2C (ubiquitin conjugating enzyme E2 C)
- UCP3 (uncoupling protein 3)
- UTP14A (UTP14A small subunit processome component)
- WASHC3 (WASH complex subunit 3)
- XK (X-linked Kx blood group antigen, Kell and VPS13A binding protein)
- ZFAND5 (zinc finger AN1-type containing 5)
- ZNF10 (zinc finger protein 10)
- ZNF512B (zinc finger protein 512B)
- ZNF586 (zinc finger protein 586)
- ZNF93 (zinc finger protein 93)
- ZP2 (zona pellucida glycoprotein 2)
- ZRSR2 (zinc finger CCCH-type, RNA binding motif and serine/arginine rich 2)
- ZSCAN12 (zinc finger and SCAN domain containing 12)
- ZYX (zyxin)

Down-regulated or lower (102):
FXR1 HPCAL4 FGL2 CGREF1 PVRIG XPO7 GABBR2 B3GALT1 FFAR2 CYB5R4 BNIP3L BRCA2 JMJD6 SESN1 PSMD9 BUB1 CSNK2A1 FBXO11 CREB1 DACH1 CARMIL1 AKR1A1 CENPM ARMC9 GULP1
RAC2 AP1M2 CDT1 CEP97 GNPDA1 PLA2G15 ARID5B GNAS ASAP3 GADD45A LIPA DHRS2 GOLPH3 CSPG4 KCNK5 APOBEC3G H2BC8 USP6NL KIF14 HEBP1 AHNAK B4GALT7 AKT3 BAHD1 RECK
DENR SMNDC1 DSCR4 NR1H2 EDNRB CIB2 CACNB1 ATP6V1C1 TXNL4B GNG11 ABCE1 DMAC2L GTF2H5 DDX3X APOC4 FDFT1 USP14 CSH1 ZNF451 EBAG9 CREBBP SATB1 COL8A1 CLDN11 ASGR2
AFM DPM3 LYRM1 BCAT1 DNASE1L1 EGOT FERMT2 ARIH2 CBX1 NUS1P3 DUSP3 CEACAM1 CRYZ FAIM SH3BP5 TP53BP1 PUM2 BCR CLDN7 STAT5B FANCI CYP3A43 BLK ELF5 APBB2
MAPKAPK2 BOP1

Gene list: CPC006 HA1E 6H-piplartine-10.0
